Organism: Homo sapiens
Source: CM4AI KOLF21J CRISPRi Gene Perturbation Atlas, Harmonizome

Up-regulated genes (257):
CCDC122, NOD2, ANAPC16, IDI2, WDR25, FAM9B, KIF4B, TMEM217, SAMSN1, ATP5F1B, NPIPB7, SLC45A1, F2, CLDN16, ANKRD65, VWF, LOC124906010, SLC24A4, ABCD2, UQCRQ, STAP1, ALPK2, MMP10, STX11, GINS2,
OSBPL9, PTGER3, POTEF, RASGRF1, LECT2, PIWIL3, LRPPRC, IL4I1, GFI1B, ARHGAP9, GCNT3, COMT, UBE2U, SCGN, SPAG1, MYADML2, RGS11, SAXO5, EPS15, TRADD, RPL24, ZMYND10, SUMO3, PSD2, KARS1,
SFTPB, TFAP2A, SMIM43, GFRA3, ACSL5, CALHM4, TBX3, B4GALNT1, XIRP2, TSHZ1, TRIM50, ITPKC, KLHL34, RRAS2, GJB5, P2RY10, TRIM42, SHOX2, POU4F1, PSD4, PCDHGB4, ADRA2A, OSBPL8, CLCA1, MUS81,
CCN6, KRT83, SLC34A3, FKBP11, MATCAP2, TNFSF18, MINAR1, LRRC15, OASL, NMUR1, TARS3, OCEL1, CFAP184, EDN1, ZNF724, FAM81B, PAX9, ZNF134, TRIM17, SERPINA10, STRADB, EMCN, TRPV3, LOC102723971, FAM167B,
FIMP1, GINM1, FCN1, CLEC18B, PLA2G4E, SPINK9, KRABD1, POSTN, SF3B3, MS4A4E, ALLC, OR2A42, AMDHD1, MAPK11, KCNE4, SMIM5, OR2A12, RTL9, TSSK6, AXDND1, ESAM, CEACAM20, CDK20, MYCT1, TAF7L,
REP15, LRRC24, MMADHC, SLC47A2, SMIM10L2B, MPP4, LY86, IQCK, DEFB131B, DDX39B, HES7, RLN3, FZD1, SLC39A5, C9orf57, SPMAP2L, PDE7B, FRG2C, UNC13C, PMIS2, SRL, CRISPLD2, LY6G6F, TRIM60, TOPBP1,
PITPNM1, SPRR2A, CIMAP1D, ATOH7, TRPM5, NGB, PDCD1LG2, SLC17A6, CCR9, CPLANE2, ABCB11, CHRDL1, OVOL1, PRKACG, OTOF, CD6, SLC22A6, OTOA, ACKR2, FSHR, GFAP, CHRM3, GABRA4, EBI3, THRSP,
LRRK2, CCDC190, SNX30, DLK2, MGAT5B, H3-7, ARMC2, ING1, ALG9, MAST4, RBP5, TM4SF20, PTPN22, C17orf58, PRTN3, COQ8B, ODF1, CATSPER4, ZDHHC13, KCNIP3, BAIAP2, SULT1E1, MAP3K19, ZNF726, KCNMB1,
C11orf86, SMIM23, GBP6, CHRM1, TPPP2, C3orf80, MSMP, EBLN2, EIF1B, EBLN1, APOA2, PDIA2, IFITM10, AANAT, GASK1B, MAGEB3, ZNF143, HAND1, TEX55, FGF21, PARP3, BTLA, FBXO39, UNC93A, SCN9A,
LITAFD, TTBK1, TRIM13, FBXO47, NPIPA8, F2RL2, C1GALT1C1, PCDHA6, CLDN15, HK3, CAAP1, SCNN1G, GDNF, CYP3A43, SCIN, PRR4, UBXN11, ZBTB7B, OTOP1, ATP6V1C1, CCDC198, TMEM132C, NKPD1, FAM153A, MRPS15,
DNAJB13, KHDC1L, HTD2, H2BC8, WDR59, GNRHR, ARL13A

Silenced gene: GABPB1
